Gene list: CRCGN017_MCF10A.TP53.M_24H:E08
Species: Homo sapiens
Database: Harmonizome dataset Carcinogenome Chemical Perturbation Carcinogenicity Signatures
Description: rotenone 33.99 um perturbation at 24 h in MCF10A.TP53.M (Carcinogenome)
Set type: small molecule perturbation
Association: gene-small molecule perturbation associations by differential expression of gene following small molecule perturbation
Measurement: gene expression by L1000 assay

Increased expression (478):
CCDC92, PTGS2, CHIC2, MSRA, TNIP1, TICAM1, WIF1, TP53BP2, USP6NL, STK10, ST6GALNAC2, IL1B, RGS2, FGFR4, GLRX, STXBP1, DUSP14, TIMP2, SLC75A1, MYH9, CXCL2, AGR2, TMEM40, DDX42, NCK2,
CNIH4, HMOX1, RBP4, SQOR, DDA1, CARS1, CAB39L, AARS1, GARS1, ALAS1, TMBIM1, SERPINE1, PCK2, CHAC1, IL1A, MACO1, GSTZ1, OXSR1, COMP, MINDY1, COL17A1, TBXA2R, PMAIP1, SARS1, EHD1,
OTUB2, ZNF804A, SERPINB7, QSOX1, SLC2A1, TXNRD1, PTPN1, GRB7, SLC2A6, KLC3, TRIB3, RFTN1, SLC6A9, LRP10, RELB, PPP2R5B, KCNK1, YARS1, G0S2, LAMB3, ATOSB, PGAP6, NPDC1, ERVMER34-1, SOX4,
MARCHF2, RAI14, CRCT1, PRSS3, MAP1LC3B, EFHD1, POF1B, CDPF1, CXCL3, CEMIP2, MYL9, ALOXE3, IBSP, VAT1, PRRG1, LCE2B, ITGA2, WDR45B, IL36RN, KRT9, PYCR1, AVEN, WASHC5, ELOVL1, INSIG2,
KRT34, LAMC2, KRT23, NT5E, METTL22, DYNC1I2, CWH43, TCIRG1, PCGF3, ATF4, PSEN2, PLOD3, CAB39, OLAH, CRELD2, DKK3, RAP1GAP, LOC102724428, FBXO28, POLD4, ITFG1, PPARG, SAMD14, GDI1, GBE1,
TNFAIP1, BSDC1, ANXA9, IL23A, ELF5, ISG20, EPPK1, P4HA1, FYN, P2RX3, SP100, RPS6KA6, VPS37C, LOC102724560, CDSN, NPC1, ASAP2, SLC30A1, ISG15, SPINT1, CTIF, STAP2, DNASE1L1, CEBPE, MTHFD2,
PLD2, CDR2L, SUPV3L1, RHBDF1, MGRN1, PSORS1C2, FILIP1L, DCTN1, PIEZO1, GATA3, PLEKHS1, DHX32, MINPP1, FETUB, MMP24OS, DNAJB2, ACOX1, RALA, ULBP2, DRAM1, GTPBP2, CA6, EPS8L2, RHBDF2, ARHGAP29,
OPTN, INF2, CYB5R2, GPR161, STX12, CYP2C18, CACNB3, ASNS, PKP1, CAP1, RNF39, PSG7, TPM1, ARSL, COL9A3, GRAMD2B, RASL11B, TAL1, ANTKMT, TMEM184B, EDN1, MTSS1, F7, PIGU, STX4,
GBX2, ARHGAP8, RTN4, WNT7A, PLEK2, AMOTL2, CTSZ, TRIM8, GPR27, WARS1, OSBPL2, SRP14, PLA2G4A, COL9A2, SERPINB8, MBOAT2, DYNLT1, H2BC12, HBEGF, ADIRF, PGLYRP4, TERF2IP, PTPN21, DCTN6, KLF3,
ARHGEF2, IER3, TNIP2, CDA, MAPK7, CHST15, IL15RA, CNTN1, BNIP3L, LMTK1, SH3TC2, MYO6, LIN7A, SMIM40, SFT2D2, IFNGR2, MTCL1, MINDY3, POLH, ELMO1, ELL3, PPOX, DDX19B, IDE, FGF3,
ARID4B, CCN2, AIFM2, PSG5, EZR, MAP2K1, ABCA12, LGALS4, EIF2S3, WIPI1, RPS6KA2, APOBEC3F, CLIC3, ENDOU, DOK7, UBTD1, USP15, P3H1, DIPK1A, PLS1, CYP2C19, AGPAT2, BMPR2, ITSN2, RGS20,
KLK5, CRIPTO3, MMP9, H1-2, JADE3, MVP, WBP1L, AZU1, MICALL1, LOC107985101, MS4A3, PPARD, TMEM94, GGTLC1, SLC12A4, MICAL1, MEAK7, ITPRID2, GRIN2C, ARHGEF4, WBP2, S100P, ULBP1, PSEN1, MARCHF3,
CORO1A, MEP1A, H2BC9, MOSPD1, SLC1A4, ACBD3, KRT3, INHBA, BIRC7, KLK1, KCMF1, MOGAT3, RTCA, PDZD8, ACTR3, CDCP1, RTN2, RNASE2, ITPKB, PHF7, XPNPEP1, WDR44, TFAP2A, IFRD1, BCL2L2,
PELI1, FGF4, KLF1, PZP, HYAL4, H2BC4, PLPPR3, TPST2, RAB40C, FGF20, TGFB1I1, MBD1, OR2H1, HMGA1, CNGA1, IFT54, DOC2B, CSNK1G3, ARID5B, GABRD, PMP22, MLLT11, RAP1B, MT1F, PDGFB,
PRR13, NADSYN1, SMAP1, NOL7, GPC1, NUP58, SEMA3C, RC3H2, IL22RA1, RUNDC3A, SMURF1, MAPK3, DBN1, RBM41, RGCC, FHL2, PPP1R26, SERF2, VGLL4, F11R, CYB5R1, SLC5A1, CDC42EP1, GNB1, H2AC19,
DEFA4, RASGRP3, SYNRG, NDEL1, MACF1, MAFG, CEACAM6, PRDM4, PRTN3, SPAG8, PSG2, NACAD, TGFA, LRRC59, KAT2B, CYP39A1, ATF3, CSNK1E, CTSV, TMEM59, MYL6, EPS8L1, PSMC5, STX7, MT1G,
CLDND1, SPTA1, CTC1, LUZP2, YIPF6, TESK1, SH2B3, NSDHL, FKBP1B, CST5, LY6G6F-LY6G6D, HAND1, RIPOR1, TBC1D9, BAMBI, LOC100652777, TMEM53, NIT1, OSBPL10, ZNF821, GABPB1, CLDN17, MBD5, NR1I3, SCRN3,
PFKFB3, RUSC2, SLCO4A1, SIRT7, CPLANE2, CD55, TRIM49D2, AMIGO2, DENND1B, SERPINI2, BAG6, RHCE, VEGFC, DDX41, TBX3, JMJD7, PIK3CA, DBNDD1, TUFT1, KCNH2, NOMO3, TINAGL1, BCORL1, ROGDI, TNFSF15,
CTSE, TES, ATP6V0A4, GNL1, CYP2J2, ZC2HC1C, RHAG, DLGAP4, TAC3, MTFR1, NPC1L1, GPX2, TSPO2, TMEM132A, ZC4H2, CSNK2B, RGS18, HCCS, CCNDBP1, HPSE, LEP, SLC12A2, CYB5R3, TP53I3, FLG,
GDPD3, PGAP3, PRSS12

Decreased expression (528):
UBE2C, HOXA5, TOP2A, CDK1, HMG20B, UQCR10, CDC25B, STMN1, NUSAP1, DCK, SUV39H1, CDK4, PSMG1, BLCAP, CCNA2, THAP11, PCNA, CENPA, RACGAP1, MAD2L1, SDHD, PSIP1, RBL1, TIMM9, PSRC1,
EZH2, MCM3, KIF11, PLK1, CCNB2, RFC2, DSN1, OXA1L, SESN1, KHDC4, PIMREG, DLGAP5, CCNB1, BRIX1, FBXO5, POLE3, CDC45, AURKB, RBM14-RBM4, KIF20A, KIF15, BIRC5, SLC38A6, SDHAF3, ASPM,
CDCA4, GNPDA1, SPC25, MBIP, DBF4, POLE2, CD320, CD2, UBR7, YEATS4, TTK, COG7, MIS18A, KIF14, HMMR, TTI1, NUP62, KIF23, NEIL3, PEX11B, PRCP, NUP43, CCNF, MSMO1, FABP5,
BOLA1, CKAP2, MCM6, HMGB2, LBR, USP1, GTPBP8, TMEM267, LOC124900388, PRPF4, CDKN3, DENND1C, RPA3, MPHOSPH9, CRTAP, TOMM70, RFWD3, RPP25, ITGAE, ASF1B, HADH, B4GAT1, LRIG1, CENPN, XPO1,
ANKRD10, GET3, MCM9, RPRD2, ATF5, HSPBAP1, RPP30, MIS12, KIF18A, APPL1, PARP1, CSTF1, PDSS2, IFT52, PALB2, RAB33B, GRWD1, ADI1, APEX1, GINS2, PARP2, POT1, AP5M1, FASTKD3, SHCBP1,
ICE1, USP39, MDH1, MELK, TROAP, NEK2, VTA1, DBR1, CEP55, C2CD5, NOL8, DEPDC1, PBK, HOXA10, DFFB, PDSS1, EXOSC9, FZD4, ANXA2, SDHB, TRMT5, CKS1B, SASH3, MRPL46, NDUFB6,
EPM2AIP1, CDCA3, HMGCS1, ALDH3A1, ANKRD49, NLRP2B, THYN1, SLC5A6, ZNF783, METTL17, ZNF83, PPP2R5E, HJURP, LACTB2, LAGE3, SPPL2A, PRKAG1, PAIP1, UBE2D1, KIF4A, ZDHHC6, TMEM38B, WDR70, FAM111A, ZFP37,
DNAJC15, OIP5, COQ3, TSPAN6, TPX2, HOXD11, MCM5, ALKBH4, ANKRD17, SHQ1, DVL2, GINS1, HLTF, ERCC6L, CPVL, NCAPH, TSC22D3, POLR3K, ZNF184, STX10, BAHCC1, PITX1, MS4A4A, SKA1, ZBED8,
COQ2, EAPP, MRPL3, G3BP1, TFAM, DDIT4, NCAPD3, SDAD1, FOXM1, ZNF302, SLC1A3, ZBTB24, ABCF3, HMGB1, RFC3, KANSL1, FEN1, TEX10, ACP6, GCA, ZNF32, KDELR1, SLC35F2, E2F6, EED,
C1QBP, COPZ1, ALDH9A1, NIP7, BTN3A2, POP5, SUPT16H, PRMT3, RBM48, GALNT12, PTTG1, NCAPG2, CISD1, RMI1, CDC23, CRIPT, TRAPPC4, DLAT, STAT1, MRPL19, MRPS34, TRIP13, PARPBP, COMMD9, DTL,
MS4A6A, H2AX, TIPIN, CYCS, GNB1L, CD58, TRIM68, NAT10, GTF2A2, OSGEPL1, HSD17B10, NECAB3, RRM1, BLM, MCM10, ABHD10, NCAPD2, MCM7, UXT, ZBTB35, MYG1, OSGEP, CXCR3, HAUS6, TACC3,
UNG, KANSL2, TRAT1, MRPS2, DNTT, ARFIP2, NR1D2, SPDL1, WDR6, UQCRFS1, UNC119B, OXSM, RAD51C, ECT2, LIPT1, BUB3, CTR9, LSM5, LCP2, ANP32E, MSL1, CD34, STOML2, NFS1, CRTC3,
KDM3A, FOXRED2, AURKA, CRY1, SDHAF1, TTC33, CCT4, ATP5MC3, DNAJC24, CSE1L, GCFC2, GPATCH1, CYREN, RNF130, CASC3, PSMD5, ESF1, MEPCE, CENPU, KBTBD4, PSME1, METTL1, TCTN3, SPG21, DHTKD1,
TIMM8A, PPP2R3C, CUTC, DONSON, HEATR3, IPO4, DEK, CHEK1, MGAT4A, DHX35, NFYB, ATM, TASOR, GEMIN2, EVI2B, KAT5, NPR2, TYW1, HOXA4, METTL18, SLC35H1, GOLPH3, LMNB1, MED21, MGP,
FRG1, COG2, TLR4, AIM2, SKAP2, FAM216A, HLA-DRB3, SIVA1, CAND1, STK11, SMC5, MKKS, TOPBP1, TTC28, ISOC2, SEMA4D, NPM3, GYS1, MPV17, MRPL34, TSEN2, POLR2L, ZNF189, BORA, MRFAP1L1,
ZNF106, DECR1, GINS3, RAD51AP1, RXRA, ZNF443, SLC37A4, MANEA, ZBED5, ZNF146, DROSHA, DNA2, TRIM28, PUS3, NUP37, CEBPA, PDCD6, TRIP6, DPYD, FBXW2, ABITRAM, DCPS, KCNJ16, DDB2, NNT,
RTCB, SUB1, SPINK2, PA2G4, MRPL12, GRAMD4, GNG10, PRPF8, UBA2, ASCC2, RNASE7, MRPS16, PAGR1, POLR1G, GRSF1, FUCA1, MRPS27, ACOD1, PUS1, RPIA, POLA2, HNRNPR, SAE1, TTC31, NKAPD1,
ALG9, TXNDC9, GTSE1, HDAC2, GLOD4, GCSH, VRK1, GZMM, KIF18B, TARP, SNUPN, TP53RK, PIK3R1, ETFB, NUP133, RBM23, AHR, MCRS1, RFC4, SF3B3, RNF220, RINT1, MRPL17, GALNT11, HSD17B7,
MAZ, GPN3, MDC1, RNF144A, CMC2, NUP42, TMPO, ECHS1, ANAPC1, PFAS, MSL2, TBC1D2B, POLE, CBLL1, COQ6, ATAD2, TNNC1, MIS18BP1, SRP54, COASY, CENPS-CORT, EML4, FGL2, CPNE3, LETMD1,
HMGN2, GTF3C4, SOBP, MKI67, WDR18, MCMBP, ACYP1, SCML2, SNRPE, ABI3BP, KIF20B, GPR65, ZNF26, ADNP, PCLAF, RYK, PRPF31, CDC6, RUVBL1, NPAT, LYSET, SACS, TEFM, DPAGT1, NABP2,
TOPORS, RBMX, XPA, TMEM185B, ZNF274, CENPC, DCLRE1A, ATP5MC1, PRC1, RANBP6, RWDD1, SLC61A1, APOBEC2, IL2RG, CLN6, FASTK, MAP3K6, GOLM1, PRELID3B, SPATS2, NOP56, PREB, CHST10, CHEK2, SUOX,
ING1, ATRIP, NUP205
